LJP005 HS578T 24H-XMD16-144-0.12
Homo sapiens, Enrichr library LINCS L1000 Chem Pert

Set type: genes differentially expressed after treatment with a drug or compound
Resource: https://clue.io/

Up-regulated or higher (51):
- MAGEA6 (MAGE family member A6)
- NTRK2 (neurotrophic receptor tyrosine kinase 2)
- PI3 (peptidase inhibitor 3)
- IL1R2 (interleukin 1 receptor type 2)
- CNOT4 (CCR4-NOT transcription complex subunit 4)
- SSX1 (SSX family member 1)
- H2BC5 (H2B clustered histone 5)
- S100A9 (S100 calcium binding protein A9)
- IGF1R (insulin like growth factor 1 receptor)
- H2AC6 (H2A clustered histone 6)
- H1-2 (H1.2 linker histone, cluster member)
- CLU (clusterin)
- SELENOP (selenoprotein P)
- IGLL1 (immunoglobulin lambda like polypeptide 1)
- ZFP36L2 (ZFP36 like 2 zinc finger CCCH-type)
- SCN3A (sodium voltage-gated channel alpha subunit 3)
- C6orf62 (chromosome 6 open reading frame 62)
- MTUS1 (microtubule associated scaffold protein 1)
- PAN2 (poly(A) specific ribonuclease subunit PAN2)
- S100A12 (S100 calcium binding protein A12)
- CEACAM8 (CEA cell adhesion molecule 8)
- CAPN1 (calpain 1)
- ETV1 (ETS variant transcription factor 1)
- PELI1 (pellino E3 ubiquitin protein ligase 1)
- DMTF1 (cyclin D binding myb like transcription factor 1)
- CENPE (centromere protein E)
- HP (haptoglobin)
- ADD3 (adducin 3)
- SOX4 (SRY-box transcription factor 4)
- NTS (neurotensin)
- S100A8 (S100 calcium binding protein A8)
- SYNJ1 (synaptojanin 1)
- CHI3L1 (chitinase 3 like 1)
- DEFA4 (defensin alpha 4)
- ASXL2 (ASXL transcriptional regulator 2)
- SELL (selectin L)
- LRIF1 (ligand dependent nuclear receptor interacting factor 1)
- GATA3 (GATA binding protein 3)
- PTPRO (protein tyrosine phosphatase receptor type O)
- TRIM29 (tripartite motif containing 29)
- ST3GAL6 (ST3 beta-galactoside alpha-2,3-sialyltransferase 6)
- PLAC8 (placenta associated 8)
- MAGEA3 (MAGE family member A3)
- CST1 (cystatin SN)
- FLRT3 (fibronectin leucine rich transmembrane protein 3)
- STMN2 (stathmin 2)
- NEAT1 (nuclear paraspeckle assembly transcript 1)
- UGT2B28 (UDP glucuronosyltransferase family 2 member B28)
- CD59 (CD59 molecule (CD59 blood group))
- NRCAM (neuronal cell adhesion molecule)
- ERAP2 (endoplasmic reticulum aminopeptidase 2)

Down-regulated or lower (18):
- PLOD2 (procollagen-lysine,2-oxoglutarate 5-dioxygenase 2)
- ILF3 (interleukin enhancer binding factor 3)
- GADD45B (growth arrest and DNA damage inducible beta)
- MOXD1 (monooxygenase DBH like 1)
- IQGAP1 (IQ motif containing GTPase activating protein 1)
- RFC2 (replication factor C subunit 2)
- TUBA1A (tubulin alpha 1a)
- PDGFD (platelet derived growth factor D)
- CHMP4A (charged multivesicular body protein 4A)
- IGFBP5 (insulin like growth factor binding protein 5)
- SEMA5A (semaphorin 5A)
- AMIGO2 (adhesion molecule with Ig like domain 2)
- LSM5 (LSM5 homolog, U6 small nuclear RNA and mRNA degradation associated)
- KRT18 (keratin 18)
- BPIFA1 (BPI fold containing family A member 1)
- SLC16A3 (solute carrier family 16 member 3)
- LIMCH1 (LIM and calponin homology domains 1)
- XIST (X inactive specific transcript)
